Organism: Homo sapiens
Source: Harmonizome dataset LINCS L1000 CMAP Chemical Perturbation Consensus Signatures
Set type: small molecule perturbation
Association: gene-small molecule associations by differential expression of gene following small molecule perturbation
Measurement: gene expression by L1000 assay

Increased expression (247):
SERTAD3, TEX14, SSUH2, SLC38A1, ASMT, KANSL1L, SCGN, DUSP2, CA3, EPHA7, CBX4, MSX2, NDUFAF5, NR2C2, APOBEC1, ZDHHC3, NAALAD2, RAP1GAP2, PNP, LIN37, PCDHA2, GPC4, SEPTIN6, NIN, GPRASP1,
TNFSF9, SSTR2, CALHM2, ALK, LRCH1, HRC, FHL1, TXNL4B, UAP1L1, SCAI, CTSA, SNX11, DLX2, NAP1L3, KCNK12, MYT1L, FGF12, CCNT1, CHGB, UQCRH, TRIB3, LPAR4, RNF19B, GPRASP3, TIGAR,
EPM2A, GUCY2C, BRINP3, VAMP5, ANKRD40CL, IL1RAPL1, ZNF154, ZNF394, NR1I2, MROH9, ATF4, TPI1, PLK3, HMGN5, DAD1, RABAC1, GNRHR, HBEGF, PASK, NAT2, SLC66A3, RND1, CSRNP2, POLG2, DMPK,
SAP30L, CNGA3, ZNF335, NELL2, SCLY, DUSP8, TNRC6B, TSPAN7, PIGA, KDM6B, ZNF423, EGR4, PTOV1, DNAJC28, KCNMB4, EEF1A2, ZNF473, DNAJB1, MARCHF3, ZNF345, ZNF232, ZNF484, CNTN6, PCDHA6, CT55,
MRM3, FMO5, IL21R, DNMT3B, ACE2, PEX5, OSER1, SLC67A2, ATP1A2, MTMR14, SH2D1A, MAPKAPK5-AS1, PPP3R1, LGALS4, IL32, SKIL, GRAP, HDAC5, GOT1, DAZL, GNB3, JAM2, ADRM1, RNF103, AP5Z1,
KCNAB3, MKI67, TUFM, PNLIPRP2, GID8, MAGEB2, TAC3, ASXL1, GHSR, IL9, INPP5A, DNPEP, SMIM2, IGSF1, PLXNA3, TOB1, NCAPG, DGKD, FXR2, MN1, MYOZ2, UPF2, RGS16, SYT1, ATF7IP2,
MSI1, CHD1, TMEM160, SIGLEC6, IFI6, GAP43, SAP30BP, KLHL18, CUL3, CNGB1, PPP2R5D, TSLIG3A, PDPN, JMJD1C, IL33R, NOSIP, SCCPDH, CIB2, AMOT, DNMT3A, CCRL2, R3HDM4, IFT20, SPINK2, MIA2,
NPVF, ARID4B, EDIL3, ING1, IRF7, SFXN3, CDK5RAP1, CEP162, ACTA1, HLA-G, SRSF6, TIAM1, ATAD5, BLNK, OR2B2, ARID5A, EFNB1, PKNOX2, LZTS1, PHGDH, ARL14, PPP1R14D, CSPG5, MCF2L2, RUNDC3A,
CHPF, SLC29A3, ACTR5, DCUN1D2, ARID3A, NMRK2, ACTMAP, RAB40A, RBM39, RBFOX1, SULT4A1, HAPLN1, ADAM2, CDKN2B, SACK1E, TBC1D1, ARID3B, CBLB, FCGR1A, PWWP3A, ATG16L1, IZUMO4, BAZ2A, CALML4, C3orf52,
CCL20, UQCRC1, STAG3, GLA, ISG15, PCYT1A, SRRT, BNIP1, NR1H3, CHST5, PCDH8, PDCD4, BAG3, BCAP31, CNOT4, BRCA2, MEF2A, ATP5F1B, ST6GALNAC4, PNLIP, RAD21L1, ATP1A3

Decreased expression (241):
TRMT13, ENOSF1, THAP12, MUC1, MPZL2, DPAGT1, PTPN12, DPYD, PPP4R1, ARFIP1, BACE1, ERMAP, GFRA4, PFKFB4, AQP6, DCTD, SMCHD1, YES1, ARL2BP, NUP43, GDF5, U2SURP, TCERG1, CR2, SLC25A24,
CRYZ, KANK2, ZER1, LAPTM4B, NTS, CYFIP1, GLO1, LALBA, BARX1, MTNR1A, TCF12, CSN2, LRPPRC, CD1A, TPM1, DUOX1, RNF138, OVOL2, FAM149A, SMARCA5, FZD6, TBC1D5, ABCE1, NLRX1, ACSM3,
ATP12A, ICAM3, CP, STEAP1B, CDC14B, OPA1, GBE1, API5, ZMYM4, PDGFC, DNASE1L3, GATA1, LSM6, DEK, TCF4, S100A2, NETO2, ADAM9, ANP32E, PKP4, SPG21, CHST2, XPO6, SCNN1B, FANCG,
EIF3E, CRLF2, MET, PEX6, CDC5L, METTL9, ELK3, RPS23, GATAD1, HEATR6, CPOX, RALBP1, ALDH3A1, FN3KRP, HMGN4, ANXA4, TAF6L, AQP5, AUTS2, GPR173, FBXL4, TWSG1, AP1M2, GSAP, HDAC2,
RRM1, RBBP8, TOPBP1, BAZ1A, TOP2A, GRIK4, DPY19L4, TMEM248, SPTLC1, CLEC4M, CDIP1, PLA2R1, DIMT1, PARP3, DYNC1I2, MTDH, CCDC91, TXNRD3, WFDC2, AHCYL1, KIR2DL1, TYMS, CEP170B, STATH, APOL1,
HAS2, FANCE, LBR, GABBR2, ITGB7, ERO1A, INTS5, CHRM2, ATMIN, HCN2, OSBPL11, PARP16, KRT5, SLFN12, WDR82, APOL5, RPA1, PMAIP1, TMEM134, RNF8, CDC7, FARP1, ENAH, TRIM44, SLPI,
ADH7, LRRC8D, PPP1R26, CST7, PUM3, WIPF1, GPSM2, MSRA, POLD3, GNG10, TAF2, GIMAP6, ZNF442, RPL41, SNAI2, SLC35D2, SRI, ICE2, EPHA1, HLA-DOB, EPN3, NIPSNAP2, GSTT2, NUP107, CDK3,
OGFRL1, IFNA7, YIPF2, TRIT1, IDO1, ZBED5, HPF1, VAPA, SMAD2, RUFY3, TMX1, SUPT20H, CBFB, SCGB1A1, PAAF1, TACSTD2, PKD2, USP14, FGD1, PIR, KLK6, IBTK, CLNS1A, LEPROT, LXN,
PPP2R3A, SRBD1, DLG5, SOX14, ERLIN1, PPA2, KYAT3, EIPR1, MTHFR, TASOR, MTARC1, SLCO2B1, POGLUT1, UBXN4, CDH1, MGST2, GRHL2, PRKCI, HCP5, FRAS1, CTAGE9, TUBB6, FRS3, ARHGEF12, CADM3-AS1,
CFH, FAM86B1, RPL23A, PICALM, TNNI3K, USP20, NEMF, SAV1, ST7L, AASDHPPT, RANBP17, PPP1R8, EHF, ADGRA3, UBE2E3, ATP5PB

Set: BRD-K53293966
